Organism: Rattus norvegicus
Source: Enrichr library TG GATES 2020
Set type: genes differentially expressed in rat or human cells and tissues after a compound
Resource: https://toxico.nibiohn.go.jp/english/

Genes (919):
Aacs, RT1-S3, Cul2, Elovl6, Efna1, Mrpl9, Hipk2, Prkra, Spart, Cpt1a, Cyp4a3, Plekhb1, Chd9, Slc37a4, Nxt2, Corin, Fgf21, Xrcc6, Acss2, Dag1, Them4, Aqp9, Adamts7, Tut4, Paqr9,
Eci1, Avpr1a, Pgrmc2, Chkb, Ripk4, Aco2, Nudt18, Fabp5, Togaram1, Lrrfip1, Plekhf1, Prodh1, Gclc, Rbbp9, Bcl2l11, Ankh, Itgav, Jpt2, Rexo4, Cmbl, Stip1, Prr5, Inmt, Lrig3, Bbs9,
Gnpnat1, MUP8, Prkcz, Cav2, Copg2, Gskip, Gpr137b, Eci2, Tbccd1, Mvk, Rfx7, Rarb, Stap2, Nfe2l1, Scyl3, Plin5, Lysmd3, Mettl15, Apaf1, Rcan2, Cks1b, Dym, Cib2, Tom1, Eif2ak4,
Pld3, Bysl, Rnf39, Acmsd, Csnk1d, Fgf1, Nbn, Net1, Maged2, Nr2c1, Abhd1, Aldh3a2, Bag3, Tubb5, Hsdl2, Dlgap1, Ormdl3, Ugt2b34l1, Eif2b3, P2rx7, Acot3, Amigo3, Gas6, Krt23, Ppp2r5e,
Cyp2j4, Stim2, Wfdc3, Fitm2, Ddx50, Pawr, Mpc2, Avpi1, Tfam, Sumf1, Hmgcs2, Slc25a42, Lrp3, Kat2b, Stx5, Fdft1, Nup133, Ptpa, Hyou1, Synpo, Dsg2, Ptprf, LOC100911506, Fndc3a, Dhdds,
Hsd17b4, Inhbe, Ehbp1, Slc22a25, Ephx2, Rsrc2, Mvd, Carhsp1, TCPM1, Xpa, LOC102554078, Mta1, Paqr7, Cbx1, Arl13b, Tmem219, Crat, Epha2, Aqp8, Osgin2, Dpy19l4, Veph1, Bmf, Ablim3, Dsc1,
Magi3, Fn3k, Ubxn8, Ankrd28, Lrig1, Bckdk, Lpin2, Irf6, Dsc2, Krtap1-5, Snx14, Dele1, Them7, Ptpdc1, Slbp, Mbp, ALDR5, Ccdc125, Pum2, C2h4orf46, Lpin1, Coq8a, Spata13, Slc2a1, Cdc45,
Lap3, Apobec1, Slc6a6, Gtf2b, Spa17, Arfgap3, Papss2, Vnn1, Ptprj, Cby1, Apmap, Pxylp1, Gadd45g, Acadsb, Mocs2, L3hypdh, Acly, Tstd3, Acot4, Klf6, Elmod3, Anxa4, Trpm7, Prkab1, Polg2,
Arhgap42, Dnaja1, Mtap, Mknk2, Nim1k, Sbno2, Awat1, Gale, Ankrd46, Siae, Papss1, Lclat1, Adipor2, Stat3, Spmip11, Sh2b3, Timm10b, Slc22a23, Micu3, Tmem150c, Tmem86a, Zbtb38, Glyatl2, Mageh1, Ugt2b,
Gna14, Pklr, Map7d1, Tmcc3, Kdm6a, Sult1c2a, Ephb6, Abhd6, Igdcc3, Myo10, Acaa2, Atp11a, Acot8, Pdia5, Myo6, Tead1, Extl1, Sqle, Cacna2d3, Uggt1, Chd3, Pnisr, Chn2, Dhx40, Cyfip2,
Hadha, Dffa, Slc44a1, Angptl2, Zfp385b, Pxdc1, Acad11, Acat2, Rad52, Vps41, Zfp217, Abhd17c, Acsl1, Fpgt, Cyp26b1, Colq, Slc25a23, Abca1, Mdfic, Frk, Parp14, Cpt2, Tgm2, Proser2, Oplah,
Grhl1, Gstm4, Whamm, Pex19, Hlcs, Ablim1, Hic2, Cdkn1b, Armc6, Msh3, Zfp592, Zfp277, Qpct, Foxp2, Rbm27, LOC102549726, Ech1, Sh3yl1, Slc16a12, Cbr4, Coq10a, Hdip1, Zfhx3, Slc25a20, Rnf213,
AMD2, Tpcn2, Thrsp, Adcy10, TMEM170, Cyp2f4, Decr2, Nutf2, Ttc36, Nap1l1, Tet3, Atp1b1, Zfp266, Mxi1, Fig4, Ppm1k, Abca8, Ide, Gramd4, Golm1, Pank1, Gpm6a, Rhobtb3, Psmd14, Pcsk9,
Slc17a1, Myo1b, Kng2, Sh3gl3, Gucd1, Rab9a, C2h3orf80, Lurap1l, Gclm, Ppp4r2, Cdk2, Nt5e, Itga1, Ocrl, Sec61a1, Arl2, Ugp2, Vcl, Vasn, Sec24d, Rnf125, Cfhr4, Tesk2, Asl, Poglut2,
Yeats4, Efna5, Pik3cb, Tgoln2, Abcc9, Agxt, Cfap20, Ciao2b, Gmcl1, Rchy1, Clmb, Sorbs1, Arhgap26, Atl3, Mmp14, Tmem218, Pmepa1, Etl4, Pink1, Def8, Rbmxl1, Abat, Ssr1, Rtn4rl1, Akap5,
Lims2, Tamm41, AK3L2-PS, Rnf141, Glt8d1, Stau2, Acy3, Rnf169, Gstk1, St6gal1, Mmp15, Abtb3, Pctp, Slc12a2, Dcaf6, Rhof, Cmtm8, Il1r1, Sulf2, Fyco1, Manf, Pmvk, Hacl1, Arl6ip1, Tcea3,
Prmt2ip, Pld1, Syne1, P2rx4, Zyg11b, Dact2, Plxna2, Znrf2, Tmem123, Mospd2, Gpcpd1, Sds, Adamts1, Plin3, Insig1, Mapk6, Cyp4a1, Dnajb11, Pdk1, Get1, Slc24a4, Myo18a, Acot7, Smad7, Ednra,
Abcc2, C5l1, Tm7sf2, Etnk2, Hykk, Timm9, Cth, Fam149a, Sri, Gch1, Eva1a, Sall1, Faf2, H6pd, Tceal1, Edem2, Edc3, Glyat, Chic1, Slc2a2, Nlk, Crot, Oscp1, Mlec, Acadvl,
Mthfd1, Crebrf, Stk24, Manba, Cpsf2, Senp7, Aig1, Atp2b1, Krt87, Nedd4l, Dhcr7, Acox2, Sh3bp5, Pnpla8, Slc16a13, Emc6, Arhgef26, Cldn3, Creb3l3, Creld2, Mtmr7, Slco1a4, Rpn1, Timp3, Fabp12,
Srsf10, Aldh1b1, Lgr4, Golph3l, FAM177A, Kmo, Nfkbib, Pex11a, Scrn2, Mindy2, Enpp1, Actn1, Thumpd3, Tspyl4, Tbl1xr1, Sclt1, Ehhadh, Fdps, Plin2, Hadhb, Aff1, Hspa1a, Chordc1, Rufy3, Atp23,
Mtmr12, 4933427D14Rikl, Dnajb1, Apol9a, Dhrs7, Prxl2c, Ptgr3, Gde1, Usp10, Kdm5b, Mgp, Rnase4, Urad, Sesn1, Idi1, Mbnl2, Ldlrap1, Prrg4, Lin7a, Wipi1, Zfp386, Zbtb20, Mgll, Nans, Enpp3,
Crem, Galnt2, Acot12, Rnf126, Akap1, Hectd1, Snx24, Rbpms, Dstl1, Aldh1a1, Dclre1a, Copg1, Erap1, Hao2, Slc20a2, Mlycd, Chek1, Hexb, Xbp1, Calcrl, Pdxkl1, Arl8b, Il6st, LOC102546572, Cnksr3,
Tyk2, Eef2k, Dgkd, Pals1, Gpd2, Ly75, Arsk, Fzr1, Ppp1r15b, Nherf1, Cadm1, Bcl2l1, Fnip2, Txnip, Aopep, Elk4, Inpp1, Pdk4, Tnfaip3, Lrat, Map2k6, Mims2, Zfyve21, LOC102555928, LOC100911033,
Ndst1, Ier3, Stbd1, Cdk2ap2, 1700020N01Rikl, Mtrf1l, Zfp420, Klkb1, Heca, Tmem17, Pacsin2, Naga, Fermt2, Arap1, Aco1, Rab33b, Ostn, Zfp280d, Lrrc57, Rrs1, Grb7, Pald1, Slc4a4, Sec22b, Pak1ip1,
Hjv, Pdxp, Ccng2, Mbtps2, Epn2, Ppcs, Pdia4, Myo5b, Atosa, Saxo6, Abcb1a, Slc16a1, Trmt61a, Akap8l, Zfyve1, Clpx, G0s2, Rassf3, ZNF436, Iqsec1, Gsdmd, Hmgcl, Slc17a4, Fga, Hdac11,
Scly, Nceh1, Thg1l, Zhx2, Nr3c1, Ap3m1, Ifnar1, Ca2, Itpk1, Acot2, Nmi, Raph1, Agtrap, Scarb2, Ahsa1, Mtf1, Acat1, Spring1, Tbc1d31, Klf11, Fbxo21, Slc16a6, Tent4a, Rbms1, Akr1c3,
Epcam, Nfib, Dapk1, Asap2, Sltm, Clcn6, Ppp2r2d, Nfkbiz, Ergic2, Stxbp6, Pex16, TRIM34B, Bfar, Myd88, Ptgr1, Il6r, Mef2d, Rdx, Slc39a14, Slc35a1, Abtb1, Cpa3, Pi4k2b, Mgat4b, Smco4,
Ppp2r2b, Erg28, Rxrg, Asph, Pmm1, Rab40b, Hdc, Nudt4, Acaca, Casp4, Sphk1, Cryz, Avl9, Mgat2, Zfp697, Magt1, Acbd6, Tent2, Reps2, Vav2, Tfpi, Dock7, Zc3h11a, Gypc, Slc1a2,
Bbs5, Sgpl1, Armc9, Ddit4, Fmo3, Itgae, Slc9a6, Lto1, Ufl1, Ugt2b34, Rad23a, Dhrs4, Lonp2, Zfand5, Cyp51, Lum, Hsph1, Ppp1r14a, Cpt1b, Gmnn, Slc19a2, Echdc3, Lig3, Smc6, Clybl,
Tor3a, Rimoc1, Decr1, Zfp260, Rab8b, Abracl, Zfp455l1, Tp53inp1, Vps13c, LOC102556004, Hmgn3, Snrnp48, Cited2, Mtfmt, Rwdd3, Fn3krp, Wdfy3, Irf2, LOC100912031, Emc9, Ero1b, Abca8a, Slc41a2, Sorl1, Cd1d1,
Eeig1, Hes6, Yaf2, Sdf2l1, LOC102546784, Pxdn, Ugdh, Sgsm2, Brwd3, Irf2bp2, Plbd2, Slc6a9, Man1a2, Gne, Selenop, Nrep, Tp53i13, Rmdn2, Slc20a1, Pstk, Sgk1, Gtf3c3, Pdp2, Tysnd1, Msantd2,
Mysm1, Kcnj15, Slc25a15, Sec14l2, Rab4a, Odc1, Tsen15, Slc22a4, Xrn1, Rb1, Ctdsp2, Mcrip2, Ift140, Gsap, Mgmt, Btg1, Rassf8, Hspa13, Gmppb, Utp20, Nqo2, Cyp8b1, Gpc4, Pex14, Apoa5,
2610008E11Rikl, Eml4, Fam117a, Tmem14c, Tdp2, Tbc1d23, Hdhd3, Pex3, Slc22a5, Larp1b, Cdk5rap3, Nmrk1, Ndufaf4, Faxdc2, Vwa8, Asrgl1, Mybl2, Pold3, Smarca2, Vps13b, Msmo1, Hsp90ab1, Fgfr3, Adam22, Bcor,
Mtmr11, Tspan33, Zfand2a, Ppox, Ifnar2, Cxhxorf38, C2cd5, Aplp2, Xpnpep2, Senp2, Kcnh1, Optn, Rab30, Lpcat3, Pde4b, Pals2, Klhdc7a, Cct6a, Thnsl2, Tpst1, Tmem120a, Crip2, Alcam, Aspg, Nat8,
Brd10, Tbcel, Cyp26a1, Tef, Igip, Ldhd, Abhd16a, Mat2a, Gys2, Spop, Osbp, Sumf2, Nhlrc2, Akr1c14, F5, Eif2ak3, Cdh2, Arhgap12, Tm9sf3, Angptl4, Caprin1, Tcerg1, Alas1, Snx10, Pla2g12a,
Acot1, Tmbim7, Bbs2, Dpy19l3, Cyp2t1, Sh3bgrl2, Card10, Stard5, Abhd15, Psd3, Nfil3, Tlcd4, Ldha, Sdsl, Gadd45a, Slc38a9, Casq1, Txlng, Klf10, Shank2, Slc46a3, Akr7a3, Pnpla3, Fam117b, Pls1,
Cidea, Kcnk5, Clock, Ncdn, Bmp8a, Slc34a2, Ivns1abp, Nfia, Sppl2a, Slc35e3, Akap7, Ehd1, Slc43a1, Plgrkt, Topbp1, Stard4, Me1, Slc35d2, Phlda3

Gene list: 9hr WY-14643
